Organism: Homo sapiens
Source: Harmonizome dataset LINCS L1000 CMAP Chemical Perturbation Consensus Signatures
Set type: small molecule perturbation
Association: gene-small molecule associations by differential expression of gene following small molecule perturbation
Measurement: gene expression by L1000 assay

Increased expression (3):
NFKB2, KCTD5, KIT

Decreased expression (4):
- TCEA2 (transcription elongation factor A2)
- ITGAE (integrin subunit alpha E)
- RPS4Y1 (ribosomal protein S4 Y-linked 1)
- STUB1 (STIP1 homology and U-box containing protein 1)

Gene list: SA-1459187
